# EXOSC9

Organism: Homo sapiens
Source: CM4AI KOLF21J CRISPRi Gene Perturbation Atlas, Harmonizome

Up-regulated genes (257):
SHC4, CA10, RIF1, C8orf90, COL11A2, RCN3, REM2, KIF20B, PDSS1, CABCOCO1, AMBP, SHISA4, COX7A1, IGSF23, UBE2L6, ATG4A, RBM24, SLC39A1, WBP2NL, OR2AT4, TAPBPL, LMOD3, EGFL6, TTC24, TACR2,
PARP10, LRRC63, TSPAN16, GLIS2, C22orf39, TUBA3D, ADRB2, FBP2, SCAF4, VEGFD, CALHM2, RRH, SPATA31H1, IRF7, FGF8, VILL, CASQ1, CFAP418, GIPR, NGF, NNT, RFPL2, CTTNBP2NL, POGK, ELK4,
PLAC8, TBX6, ARHGEF25, SLC22A10, SLC38A3, NKD2, ELL3, RNF183, POU4F3, RPGRIP1, NOTO, TSLIG3C, SIGLEC1, PCDHA3, CYP11A1, PLEKHD1, C12orf71, ITGA6, CD2, VCX, MSH4, LOXHD1, CRYZL2P-SEC16B, SLC22A25, SP140L,
SS18, DNAI2, IDUA, FPR3, NDUFB9, ABLIM3, GOLGA6L7, SNAI2, PROK2, ATE1, SMPD3, STX1A, GNG13, SLC16A4, DCDC2B, ACVR1C, TMEM275, AHSP, CNTNAP3C, CPB2, PLPP4, CDRT15L2, F7, KATNAL1, CCDC184,
PLEKHA1, MYBPC2, MAOB, KISS1, LIN7C, HNF1B, NCBP2, FAM229A, REC8, BACH2, HSPB2, IL31RA, TBXT, TBX4, TSPYL4, OTX1, SGCG, GPR12, PABPC1L2B, IGFL4, SFI1, SLCO1B1, GAD2, IL23A, RARA,
ADRA1D, IHO1, LY6G5C, ANKRD34A, KIRREL2, ATP8A2, NSUN7, SAMD14, KLHL32, C1QTNF2, EXOC2, FOXJ1, STAC3, EIF4E1B, STMND1, MSL1, UAP1L1, MUC16, SLC6A1, ALX3, TLR2, CYB561D1, CLDN5, OR2AG1, SLC9A6,
TGFB3, SMC1B, CD200R1, STMN4, WIF1, CCR10, DPYD, GCC1, BHMT, TTLL9, OR2A12, GLYR1, PNMA8C, OR1B1, PANK1, CNTN2, REC114, UBXN11, B3GNT4, KIAA2012, MID2, GOLGA8M, HEATR9, CEBPD, ARGFX,
TMEM86A, CHRNA6, KCNC1, DCLK1, SYTL3, PARP15, NATD1, OPN3, LGALS7B, ZNF843, TUBA4B, C1orf210, ANKRD63, SCN2B, LRRC66, CAV2, CFAP157, KRABD2, IL40, DCPH1, UTS2, ABCG5, ZWINT, CLEC12B, TMEM184C,
IDI2, APOBEC3G, REEP1, TIPE2, MYH3, CLEC4C, VCX3A, FOXP3, DYRK3, SAMD15, H4C12, MUC1, LRFN2, RASGRP3, ERFE, MESP1, GAB3, DGAT2L6, ZDHHC1, S100A14, PSPN, TECTA, PDE6C, GPR87, IRF8,
GABRR1, CA3, NUP93, MEP1A, SAMSN1, PABPC1L2A, CASS4, CXCL1, SDR42E1, HLA-G, FBP1, PROC, MRO, SEZ6L, GSTT2B, ARMC12, KLHDC8A, DAB1, APOL1, SPEF2, TSNAXIP1, CARD14, CCDC92, GALP, NYX,
TMEM176B, CHPF, BARX1, WDPCP, ENTPD3, GRIN2D, FAM246C
